Gene set: GSE37248 FXR-Overexpression Mm Chip BAT
Species: Homo sapiens
Database: Enrichr library Diabetes Perturbations GEO 2022
Study: GSE37248
Set type: genes differentially expressed in disease samples or models against controls
Resource: https://appyters.maayanlab.cloud/#/Gene_Expression_T2D_Signatures

Up-regulated or higher (215):
PDP2, SEPHS2, AACS, ADAM12, EGLN3, SEC14L4, CIART, AGPAT2, SLC3A2, CYYR1, DIO2, ADCY3, BCL3, PPP1R3C, TECPR1, MCCC1, HEXIM1, ATP6V0A2, KDR, RMDN3, DGAT1, GLUL, MCEE, NR4A2, SLC52A2,
TBC1D20, MED10, RAP1GAP, SYCP3, ATG4D, ECHDC1, PAFAH2, PDE7B, SH3PXD2A, SEMA4B, ABCD3, SLC6A6, SLC25A17, HACD2, SLC25A34, TAX1BP3, HMGN5, GPX8, PFKL, SGK2, RNLS, CBX4, GRAMD1B, YBX2, COASY,
ASPNAT, XRCC6, MC5R, SLC25A22, ANKRD9, MMD2, RBM47, SIK1, ZSWIM7, SLC12A2, PRDM16, MTOR, ACSL5, NOCT, CYP2E1, DUSP1, PPARGC1A, WIPI2, CTSZ, HK2, GPRC5B, FHDC1, ALPL, DAG1, ATAT1,
MFSD2A, FFAR4, PDGFB, CXCL9, RNF152, LETM1, FAM117A, PPP1R3D, TRMT10C, TSPAN18, SLC25A33, SFXN5, PLA2G7, RREB1, CYP4B1, CLP1, CNNM2, DNAJB9, BYSL, DHRS11, CHD3, MOB1B, PNKD, APOC1, FASTKD4,
ACSS1, NABP1, BTNL9, MRPS18A, ENG, SDC4, SNX10, NAA30, TMED5, ACOT1, SH2B2, ST3GAL5, TST, ABHD6, HSD3B7, FBP2, ADORA2A, PGD, AGPAT3, DVL3, ACOT11, MPDU1, DNAJC22, TOB1, EIF4E3,
MTSS1, NR4A1, SLC2A5, SLC4A4, SNRK, CNTNAP1, HK1, GPAM, ATL2, WDR73, GYS2, FLCN, DCUN1D3, PEX16, OPLAH, PROCA1, KCNK3, LIPA, ACKR3, TSTD3P, ELOVL3, DBT, NR1H3, HIP1R, TMEFF1,
IMPA2, DHRS7, RAB6B, PAQR9, G3BP2, SYT12, OTOP1, MPZL2, TYSND1, ANGPTL8, CHST11, DDT, S1PR5, ACSF2, AP1G2, PPP1R3B, POSTN, PPP1R10, ISYNA1, CIB2, ITPKB, APMAP, PIEZO1, ASTE1, PIM1,
PTK2B, SLCO4A1, ROM1, NSUN3, CDKN1C, PNP, DERL1, SLC27A2, NECTIN2, MLX, GK, UBLCP1, ACOT4, PCYT2, TSPAN15, FBXL6, PPP1R15B, LGR6, ASPG, LRP10, TMX4, TRAF4, DHRS9, TRIB1, UCP3,
PFKFB3, SORL1, ALDH1L1, BCAT2, CYP1A1, MIDN, PFKP, PPIF, ADTRP, PHOSPHO1, CD300LG, MSRB2, CEBPB, FKBP2, DDHD2
